Organism: Homo sapiens
Source: Enrichr library LINCS L1000 Chem Pert
Set type: genes differentially expressed after treatment with a drug or compound
Resource: https://clue.io/

Up-regulated or higher (28):
AMIGO2, ASPH, CEMIP, CST3, CTDSP2, DST, ELK3, EPS8, FAM13A, GBP2, HEY1, KDM3A, KYNU, MAGEA3, MAN1A1, MDFIC, PDGFRA, PLAT, PPARG, PRKCA, SEMA3C, SGCB, STS, TFPI, TGFBR3,
TIMP1, TRIM2, TSPAN6

Down-regulated or lower (34):
ALDH1A1, AMD1, ANXA3, ARG1, CD24, CDC25A, CEACAM6, CEACAM8, CHI3L1, CTSG, CYP1B1, DKK1, ELANE, EZR, ID1, ID3, JMJD6, KAZN, KLK10, KLK11, LTF, MAT2A, MID1IP1, MS4A3, PRTN3,
RGS4, RPL37A, RPL38, RRAGD, S100A14, SPP1, STC2, TPD52, UGCG

Set: LJP006 LNCAP 3H-MK-2206-0.37
